Organism: Mus musculus
Source: BioGRID ORCS
Library: CRISPRn targeted mouse library (Liu, 2020) (CRISPRn, knockout, Cas9)
Format: Pool, negative selection
Genes scored: 566
Analysis: MaGeCK
Hit criterion: Score.1 (p-Value) < 0.05 AND Score.2 (FDR) < 0.05
Study: Liu X (2020), PMID 32355287

Hits (48):
- Rtel1 (regulator of telomere elongation helicase 1): p-Value 4.96e-06
- Fancb (Fanconi anemia, complementation group B): p-Value 4.96e-06
- Pcna (proliferating cell nuclear antigen): p-Value 4.96e-06
- Rpa3 (replication protein A3): p-Value 4.96e-06
- Primpol (primase and polymerase (DNA-directed)): p-Value 4.96e-06
- Fancg (Fanconi anemia, complementation group G): p-Value 4.96e-06
- Fanci (Fanconi anemia, complementation group I): p-Value 4.96e-06
- Ube2t (ubiquitin-conjugating enzyme E2T): p-Value 4.96e-06
- Mcm8 (minichromosome maintenance 8 homologous recombination repair factor): p-Value 4.96e-06
- Tonsl (tonsoku-like, DNA repair protein): p-Value 4.96e-06
- Ercc4 (excision repair cross-complementing rodent repair deficiency, complementation group 4): p-Value 4.96e-06
- Mtor (mechanistic target of rapamycin kinase): p-Value 1.49e-05
- Fanca (Fanconi anemia, complementation group A): p-Value 1.49e-05
- Fancc (Fanconi anemia, complementation group C): p-Value 2.48e-05
- Fancd2 (Fanconi anemia, complementation group D2): p-Value 2.48e-05
- Brip1 (BRCA1 interacting protein C-terminal helicase 1): p-Value 3.47e-05
- Mcm9 (minichromosome maintenance 9 homologous recombination repair factor): p-Value 5.46e-05
- Fancf (Fanconi anemia, complementation group F): p-Value 8.44e-05
- Msh2 (mutS homolog 2): p-Value 8.44e-05
- Rfwd3 (ring finger and WD repeat domain 3): p-Value 8.44e-05
- Pold1 (polymerase (DNA directed), delta 1, catalytic subunit): p-Value 0.000144
- Rps3 (ribosomal protein S3): p-Value 0.000283
- Mad2l2 (MAD2 mitotic arrest deficient-like 2): p-Value 0.000293
- Ercc1 (excision repair cross-complementing rodent repair deficiency, complementation group 1): p-Value 0.000342
- Ppp4c (protein phosphatase 4, catalytic subunit): p-Value 0.000342
- Snrpe (small nuclear ribonucleoprotein E): p-Value 0.000372
- Mre11a (MRE11A homolog A, double strand break repair nuclease): p-Value 0.000402
- Nsmce3 (NSE3 homolog, SMC5-SMC6 complex component): p-Value 0.000432
- Lig4 (ligase IV, DNA, ATP-dependent): p-Value 0.000432
- Faap100 (Fanconi anemia core complex associated protein 100): p-Value 0.000511
- Rpl13a (ribosomal protein L13A): p-Value 0.000829
- Fancl (Fanconi anemia, complementation group L): p-Value 0.000988
- Pole2 (polymerase (DNA directed), epsilon 2 (p59 subunit)): p-Value 0.00112
- Hinfp (histone H4 transcription factor): p-Value 0.00125
- Chaf1b (chromatin assembly factor 1, subunit B): p-Value 0.00131
- Mus81 (MUS81 structure-specific endonuclease subunit): p-Value 0.00135
- Xrcc6 (X-ray repair cross complementing 6): p-Value 0.00142
- STRA13: p-Value 0.00153
- Fancm (Fanconi anemia, complementation group M): p-Value 0.0018
- Polh (polymerase (DNA directed), eta (RAD 30 related)): p-Value 0.00223
- Smc3 (structural maintenance of chromosomes 3): p-Value 0.00226
- Pola1 (polymerase (DNA directed), alpha 1): p-Value 0.00248
- Smc6 (structural maintenance of chromosomes 6): p-Value 0.00258
- Slf1 (SMC5-SMC6 complex localization factor 1): p-Value 0.00337
- Trip13 (thyroid hormone receptor interactor 13): p-Value 0.00344
- Trrap (transformation/transcription domain-associated protein): p-Value 0.00407
- Ruvbl2 (RuvB-like AAA ATPase 2): p-Value 0.00409
- Esco2 (establishment of sister chromatid cohesion N-acetyltransferase 2): p-Value 0.00423

Screen: Decreased resistance to drug in CH12F3, Oxaliplatin 0.25 µM
The authors combined chemical screens using 36 DNA-damaging compounds with targeted CRISPR knockout screens focused on 414 DNA repair genes in the mouse CH12F3 lymphoma cell line.
Cells: CH12F3 (Lymphoma Cell Line)
Setup: Drug Exposure, 12 Days, Oxaliplatin 0.25 µM
Phenotype: response to chemicals
